Gene set: Microenvironment hepatocellular hcc mechanisms lncrnas, PMC6321423 (Table1)
Species: Homo sapiens
Database: Enrichr library Table Mining of CRISPR Studies
Study: PMC6321423
Set type: hits from tables of published CRISPR screens

Genes (16):
- CAMTA1-DT (CAMTA1 divergent transcript)
- H19 (H19 imprinted maternally expressed transcript)
- HEIH (hepatocellular carcinoma up-regulated EZH2-associated long non-coding RNA)
- HOTAIR (HOX transcript antisense RNA)
- HULC (hepatocellular carcinoma up-regulated long non-coding RNA)
- LINC00161 (long independently transcribed non-coding RNA 161)
- LINC00589 (long independently transcribed non-coding RNA 589)
- MALAT1 (metastasis associated lung adenocarcinoma transcript 1)
- NEAT1 (nuclear paraspeckle assembly transcript 1)
- PVT1 (Pvt1 oncogene)
- SNHG5 (small nucleolar RNA host gene 5)
- TUG1 (taurine up-regulated 1)
- UBE2CP3 (ubiquitin conjugating enzyme E2 C pseudogene 3)
- UCA1 (urothelial cancer associated 1)
- WSPAR (Wnt signaling pathway activating non-coding RNA)
- ZFAS1 (ZNFX1 antisense RNA 1)
